Gene set: Gallic acid (hydrate)_HT-29
Species: Homo sapiens
Database: Harmonizome dataset Tahoe Therapeutics Tahoe 100M Perturbation Atlas
Description: Gallic acid (hydrate) perturbation in HT-29 cell line (Tahoe Therapeutics)
Set type: drug perturbation
Association: gene-drug perturbation associations by differential expression of gene following drug perturbation
Measurement: gene expression by RNA-seq

Increased expression (100):
- INTS6 (integrator complex subunit 6)
- ERRFI1 (ERBB receptor feedback inhibitor 1)
- ZSWIM6 (zinc finger SWIM-type containing 6)
- RPL35A (ribosomal protein L35a)
- NCEH1 (neutral cholesterol ester hydrolase 1)
- VEGFA (vascular endothelial growth factor A)
- NTN4 (netrin 4)
- HSD17B2 (hydroxysteroid 17-beta dehydrogenase 2)
- NUCB2 (nucleobindin 2)
- FOSB (FosB proto-oncogene, AP-1 transcription factor subunit)
- FTH1 (ferritin heavy chain 1)
- CCNYL1 (cyclin Y like 1)
- VIM (vimentin)
- PIK3R3 (phosphoinositide-3-kinase regulatory subunit 3)
- GBE1 (1,4-alpha-glucan branching enzyme 1)
- IGFBP3 (insulin like growth factor binding protein 3)
- ZC3HAV1 (zinc finger CCCH-type containing, antiviral 1)
- MARCHF3 (membrane associated ring-CH-type finger 3)
- RBCK1 (RANBP2-type and C3HC4-type zinc finger containing 1)
- EGR1 (early growth response 1)
- MT2A (metallothionein 2A)
- GLCCI1 (glucocorticoid induced 1)
- HOMER1 (homer scaffold protein 1)
- AGR2 (anterior gradient 2, protein disulphide isomerase family member)
- AREG (amphiregulin)
- FAM13A (family with sequence similarity 13 member A)
- FN1 (fibronectin 1)
- LRRC23 (leucine rich repeat containing 23)
- EEPD1 (endonuclease/exonuclease/phosphatase family domain containing 1)
- TLE4 (TLE family member 4, transcriptional corepressor)
- HMGCS1 (3-hydroxy-3-methylglutaryl-CoA synthase 1)
- SERTAD2 (SERTA domain containing 2)
- AKAP12 (A-kinase anchoring protein 12)
- HILPDA (hypoxia inducible lipid droplet associated)
- LURAP1L (leucine rich adaptor protein 1 like)
- LARP1B (La ribonucleoprotein 1B)
- WLS (Wnt ligand secretion mediator)
- SEMA4A (semaphorin 4A)
- HLA-B (major histocompatibility complex, class I, B)
- IFIT2 (interferon induced protein with tetratricopeptide repeats 2)
- GAREM1 (GRB2 associated regulator of MAPK1 subtype 1)
- NALF1 (NALCN channel auxiliary factor 1)
- EGFR (epidermal growth factor receptor)
- NABP1 (nucleic acid binding protein 1)
- SPIRE1 (spire type actin nucleation factor 1)
- AHRR (aryl hydrocarbon receptor repressor)
- KCNMA1 (potassium calcium-activated channel subfamily M alpha 1)
- ABTB2 (ankyrin repeat and BTB domain containing 2)
- UBAP2 (ubiquitin associated protein 2)
- PRR5L (proline rich 5 like)
- PLOD2 (procollagen-lysine,2-oxoglutarate 5-dioxygenase 2)
- SERPINE1 (serpin family E member 1)
- C19orf38 (chromosome 19 open reading frame 38)
- CDK2AP2 (cyclin dependent kinase 2 associated protein 2)
- SPARC (secreted protein acidic and cysteine rich)
- ENO2 (enolase 2)
- KCNK6 (potassium two pore domain channel subfamily K member 6)
- ISG15 (ISG15 ubiquitin like modifier)
- PHLDA2 (pleckstrin homology like domain family A member 2)
- CNNM4 (cyclin and CBS domain divalent metal cation transport mediator 4)
- STC1 (stanniocalcin 1)
- HIVEP1 (HIVEP zinc finger 1)
- NMUR2 (neuromedin U receptor 2)
- CDH13 (cadherin 13)
- ERN1 (endoplasmic reticulum to nucleus signaling 1)
- LOXL2 (lysyl oxidase like 2)
- C5AR1 (complement C5a receptor 1)
- MAP4K4 (mitogen-activated protein kinase kinase kinase kinase 4)
- DDX60 (DExD/H-box helicase 60)
- SERPINA1 (serpin family A member 1)
- CYB5R3 (cytochrome b5 reductase 3)
- ROBO2 (roundabout guidance receptor 2)
- HAP1 (huntingtin associated protein 1)
- MBOAT2 (membrane bound glycerophospholipid O-acyltransferase 2)
- RBMS3 (RNA binding motif single stranded interacting protein 3)
- RIGI (RNA sensor RIG-I)
- FLACC1 (flagellum associated containing coiled-coil domains 1)
- IFIT3 (interferon induced protein with tetratricopeptide repeats 3)
- RPS26 (ribosomal protein S26)
- HDAC9 (histone deacetylase 9)
- ERO1B (endoplasmic reticulum oxidoreductase 1 beta)
- CSTB (cystatin B)
- TNS1 (tensin 1)
- OSMR (oncostatin M receptor)
- NAV2 (neuron navigator 2)
- COL5A2 (collagen type V alpha 2 chain)
- ADM (adrenomedullin)
- SHISA5 (shisa family member 5)
- AUTS2 (activator of transcription and developmental regulator AUTS2)
- RASSF8 (Ras association domain family member 8)
- SLC4A7 (solute carrier family 4 member 7)
- CDKN1C (cyclin dependent kinase inhibitor 1C)
- GPC6 (glypican 6)
- AVIL (advillin)
- DNHD1 (dynein heavy chain domain 1)
- POLG2 (DNA polymerase gamma 2, accessory subunit)
- HKDC1 (hexokinase domain containing 1)
- INPP1 (inositol polyphosphate-1-phosphatase)
- PLSCR2 (phospholipid scramblase 2)
- HBEGF (heparin binding EGF like growth factor)

Decreased expression (100):
AHNAK, ACTN4, TXNRD1, RAD21, PTMA, UBC, EZR, PTK2, KRT8, HSPA5, PABPC1, NECTIN2, PAN3, CTNND1, SLC12A2, HSP90B1, RPS27A, PDIA4, LYZ, ANXA2, NF1, HNRNPA2B1, ITPKC, TMSB10, SLC45A4,
HSP90AB1, SAMD12, JUN, STK24, GARS1, KRT18, EEF2, NAMPT, PLAUR, PARP4, OGA, CANX, HDLBP, GAPDH, RPL23, RBM39, YWHAZ, KMT2C, ST14, ARL6IP1, NPM1, ACTG1, FAT1, IQGAP1, NSMCE2,
SLC7A1, CD2AP, PGK1, ZMYM2, RPS3, ANKRD12, PRRC2C, TPT1, TNFRSF10B, MKI67, ANKRD11, PCBP2, AGAP1, SBF2, ETV6, LOC112694756, ENO1, PDZD8, MBNL1, SLC7A11, WWC1, TM9SF3, TBL1XR1, MYH9, SQSTM1,
PATJ, RPLP1, PTPRF, EPCAM, ASAP2, KDM3A, WASF2, DSCAM, ATAD2, ARHGEF12, ST3GAL1, TRAPPC9, CTNNA1, RRBP1, RPL4, RHEB, GMDS, JMJD1C, GSK3B, MARCHF6, CYRIB, S100A6, TOP1, COG5, AKAP13
